Bendamustine_A-427
Homo sapiens, Harmonizome dataset Tahoe Therapeutics Tahoe 100M Perturbation Atlas

Bendamustine perturbation in A-427 cell line (Tahoe Therapeutics)

Set type: drug perturbation
Association: gene-drug perturbation associations by differential expression of gene following drug perturbation
Measurement: gene expression by RNA-seq

Increased expression (100):
- ERRFI1 (ERBB receptor feedback inhibitor 1)
- NPM1 (nucleophosmin 1)
- HSP90AB1 (heat shock protein 90 alpha family class B member 1)
- CXADR (CXADR cell adhesion molecule)
- ITGB1 (integrin subunit beta 1)
- DCBLD2 (discoidin, CUB and LCCL domain containing 2)
- TOP2A (DNA topoisomerase II alpha)
- NEK7 (NIMA related kinase 7)
- SLC2A3 (solute carrier family 2 member 3)
- EGLN1 (egl-9 family hypoxia inducible factor 1)
- KDM3A (lysine demethylase 3A)
- KIF5B (kinesin family member 5B)
- XPO1 (exportin 1)
- TXNRD1 (thioredoxin reductase 1)
- TNPO1 (transportin 1)
- ALDH1A1 (aldehyde dehydrogenase 1 family member A1)
- ECT2 (epithelial cell transforming 2)
- POTEF (POTE ankyrin domain family member F)
- GASK1B (golgi associated kinase 1B)
- OXR1 (oxidation resistance 1)
- CKAP5 (cytoskeleton associated protein 5)
- SERINC1 (serine incorporator 1)
- CALM2 (calmodulin 2)
- BIRC2 (baculoviral IAP repeat containing 2)
- PABPC1 (poly(A) binding protein cytoplasmic 1)
- MED13L (mediator complex subunit 13L)
- ARL6IP1 (ARL6 interacting reticulophagy regulator 1)
- EEF1A1 (eukaryotic translation elongation factor 1 alpha 1)
- IL6ST (interleukin 6 cytokine family signal transducer)
- PDK4 (pyruvate dehydrogenase kinase 4)
- CELF2 (CUGBP Elav-like family member 2)
- HNRNPH1 (heterogeneous nuclear ribonucleoprotein H1)
- PCBP2 (poly(rC) binding protein 2)
- NCAPD2 (non-SMC condensin I complex subunit D2)
- PSMD2 (proteasome 26S subunit ubiquitin receptor, non-ATPase 2)
- THOC1 (THO complex subunit 1)
- EIF4A2 (eukaryotic translation initiation factor 4A2)
- SPTBN1 (spectrin beta, non-erythrocytic 1)
- SQSTM1 (sequestosome 1)
- PDE4B (phosphodiesterase 4B)
- CSDE1 (cold shock domain containing E1)
- CRISPLD1 (cysteine rich secretory protein LCCL domain containing 1)
- UAP1 (UDP-N-acetylglucosamine pyrophosphorylase 1)
- CENPF (centromere protein F)
- PPP4R1 (protein phosphatase 4 regulatory subunit 1)
- USP9X (ubiquitin specific peptidase 9 X-linked)
- ZNF217 (zinc finger protein 217)
- MDM2 (MDM2 proto-oncogene)
- CDK17 (cyclin dependent kinase 17)
- FXR1 (FMR1 autosomal homolog 1)
- PPP2R2A (protein phosphatase 2 regulatory subunit Balpha)
- ETNK1 (ethanolamine kinase 1)
- HNRNPA2B1 (heterogeneous nuclear ribonucleoprotein A2/B1)
- WDR43 (WD repeat domain 43)
- PJA2 (praja ring finger ubiquitin ligase 2)
- LMO7 (LIM domain 7)
- FAR1 (fatty acyl-CoA reductase 1)
- PTPRZ1 (protein tyrosine phosphatase receptor type Z1)
- ARHGAP12 (Rho GTPase activating protein 12)
- RAD21 (RAD21 cohesin complex component)
- CHD1 (chromodomain helicase DNA binding protein 1)
- ATP5F1B (ATP synthase F1 subunit beta)
- RPL3 (ribosomal protein L3)
- NCEH1 (neutral cholesterol ester hydrolase 1)
- NCKAP1 (NCK associated protein 1)
- CLDND1 (claudin domain containing 1)
- CCNL1 (cyclin L1)
- ADGRG6 (adhesion G protein-coupled receptor G6)
- EZR (ezrin)
- DHX15 (DEAH-box helicase 15)
- MLLT10 (MLLT10 histone lysine methyltransferase DOT1L cofactor)
- GJA1 (gap junction protein alpha 1)
- MARCHF6 (membrane associated ring-CH-type finger 6)
- CEP70 (centrosomal protein 70)
- DSPP (dentin sialophosphoprotein)
- HMGB2 (high mobility group box 2)
- ADAM17 (ADAM metallopeptidase domain 17)
- KPNA1 (karyopherin subunit alpha 1)
- CPOX (coproporphyrinogen oxidase)
- HLTF (helicase like transcription factor)
- PUM2 (pumilio RNA binding family member 2)
- YES1 (YES proto-oncogene 1, Src family tyrosine kinase)
- CCT5 (chaperonin containing TCP1 subunit 5)
- IPMK (inositol polyphosphate multikinase)
- TM7SF3 (transmembrane 7 superfamily member 3)
- STT3B (STT3 oligosaccharyltransferase complex catalytic subunit B)
- DDB2 (damage specific DNA binding protein 2)
- BUB1 (BUB1 mitotic checkpoint serine/threonine kinase)
- HADHA (hydroxyacyl-CoA dehydrogenase trifunctional multienzyme complex subunit alpha)
- UBA6 (ubiquitin like modifier activating enzyme 6)
- RNF145 (ring finger protein 145)
- SEC23A (SEC23 homolog A, COPII component)
- ANLN (anillin, actin binding protein)
- SINHCAF (SIN3-HDAC complex associated factor)
- BIRC3 (baculoviral IAP repeat containing 3)
- NAMPT (nicotinamide phosphoribosyltransferase)
- BRWD1 (bromodomain and WD repeat domain containing 1)
- AFG3L2 (AFG3 like matrix AAA peptidase subunit 2)
- OGA (O-GlcNAcase)
- RB1CC1 (RB1 inducible coiled-coil 1)

Decreased expression (100):
NLGN1, SEMA3A, GAPDH, SCD, TMSB10, HMGA2, RAB7A, EHBP1, EGR1, VIM, PITPNC1, FTL, ACTG1, ANKRD12, LRRTM4, PCDH7, JMJD1C, TAS2R14, RPL35A, ADIPOR2, SEMA3C, NHSL1, MMP12, ANKRD17, DPYD,
SLC7A11, RPL37A, ERO1A, AKAP12, HERC4, TPT1, P4HB, AREG, CMIP, VTI1A, AGAP1, INTS6, ZSWIM6, EIF4G3, RASAL2, CUX1, ERC1, ZNF638, BPTF, LRRC23, YAP1, ROBO2, LOC102724023, HSP90B1, SRGAP1,
DTNA, PACS1, RERE, NAP1L1, SERPINB2, ASPH, HMGA1, RABGAP1L, RPS8, MSRB3, RPS6, ASH1L, CANX, BABAM2, L3MBTL4, R3HDM2, TRIO, SMC4, TBCA, NF1, TPM4, ZNF804A, RIMS2, IMMP2L, GNAS,
KDM4C, SMURF2, CSMD3, HDAC9, AFF4, DTNB, LRBA, MAP1LC3B, USP34, VMP1, P4HA1, RPS12, H1-0, NAV3, ARIH1, UBE2E2, NEBL, KSR2, HSPB1, LRCH3, PMEPA1, DDIT3, RPS19, GNB1, JUN
